Organism: Homo sapiens
Source: Harmonizome dataset LINCS L1000 CMAP Signatures of Differentially Expressed Genes for Small Molecules
Set type: small molecule perturbation
Association: gene-small molecule associations by differential expression of gene following small molecule perturbation
Measurement: gene expression by L1000 assay

Increased expression (46):
- RAB31 (RAB31, member RAS oncogene family)
- GNPDA1 (glucosamine-6-phosphate deaminase 1)
- GAB2 (GRB2 associated binding protein 2)
- MACF1 (microtubule actin crosslinking factor 1)
- GPRC5B (G protein-coupled receptor class C group 5 member B)
- ANOS1 (anosmin 1)
- AHNAK2 (AHNAK nucleoprotein 2)
- MUC16 (mucin 16, cell surface associated)
- KRT8 (keratin 8)
- VAT1 (vesicle amine transport 1)
- PTGIS (prostaglandin I2 synthase)
- CFD (complement factor D)
- FTH1 (ferritin heavy chain 1)
- BEX4 (brain expressed X-linked 4)
- ALCAM (activated leukocyte cell adhesion molecule)
- SFRP4 (secreted frizzled related protein 4)
- SQSTM1 (sequestosome 1)
- TPP1 (tripeptidyl peptidase 1)
- TPD52 (tumor protein D52)
- F11R (F11 receptor)
- SRPX (sushi repeat containing protein X-linked)
- CHI3L1 (chitinase 3 like 1)
- KRT18 (keratin 18)
- HSD17B6 (hydroxysteroid 17-beta dehydrogenase 6)
- ANXA1 (annexin A1)
- EPCAM (epithelial cell adhesion molecule)
- CBLB (Cbl proto-oncogene B)
- TCTA (T cell leukemia translocation altered)
- HEY1 (hes related family bHLH transcription factor with YRPW motif 1)
- CDC50B (cell division cycle 50 P4-ATPase accessory subunit B)
- HBP1 (HMG-box transcription factor 1)
- CD55 (CD55 molecule (Cromer blood group))
- TNNT1 (troponin T1, slow skeletal type)
- SLC38A1 (solute carrier family 38 member 1)
- BHLHE41 (basic helix-loop-helix family member e41)
- COLEC12 (collectin subfamily member 12)
- P2RX4 (purinergic receptor P2X 4)
- HLA-DQA1 (major histocompatibility complex, class II, DQ alpha 1)
- MAGEA12 (MAGE family member A12)
- RGS10 (regulator of G protein signaling 10)
- FAM107A (family with sequence similarity 107 member A)
- HMG20B (high mobility group 20B)
- GRN (granulin precursor)
- ANXA4 (annexin A4)
- KRT19 (keratin 19)
- SPON1 (spondin 1)

Decreased expression (32):
1060P11.3 ADM AQP3 BARD1 CCND2 CCNE2 CDC25A CDC45 CDC6 CENPU CTPS1 DKK1 DONSON DTL EZH2 FEN1 GINS1 GINS2 ICMT MCM3 MCM6 MELK MTHFD2 MYBL1 MYBL2
PCNA PFKFB3 PGAM1 RFC2 RRM2 SCML1 SHCBP1

Set: BRD-K12184916_NVP-BEZ235_MDAMB231_24_h_1.11_um
